Organism: Homo sapiens
Source: Harmonizome dataset LINCS L1000 CMAP CRISPR Knockout Consensus Signatures
Set type: gene perturbation
Association: gene-gene associations by differential expression of gene A following perturbation of gene B
Measurement: gene expression by L1000 assay

Increased expression (250):
LAMP5, RNASE1, GPM6A, DLK1, COPS7A, ENC1, TMSB15A, LAPTM4B, TNNT1, NNMT, ARID4A, TRIB2, MLF1, SLC25A14, MDK, SPON1, CRIP2, HEY1, FASN, NXN, ASRGL1, LIMCH1, KLHDC3, VCAM1, MUC16,
RTN2, PUF60, MLPH, NRGN, BIN1, RAI14, MYBPC1, DACH1, PRIM1, CNN3, GLO1, NES, GJA1, P3H2, EMX2, NPTX2, SCGB1A1, NVL, ACP5, SMYD3, FOXG1, PRPF4, ENPP4, MAOB, DKK3,
CDC42, CRYM, TXNDC9, MB, PRUNE2, LMNB1, SMAD3, CIT, GSTA4, NPR3, CCNB2, GRIA2, TUBA1A, AURKA, FOLR1, PIMREG, THBS1, PLIN2, SLC2A4RG, MMP10, RGS3, SCGB2A1, DOCK4, ITGAE, PTMS,
HPF1, IDH2, CDH6, ABCC4, LGALS1, SLC25A11, NCALD, RNF144A, ICAM2, PDLIM3, FXYD6, POLE2, BAIAP2, NLRP2, SLC4A4, CRIP1, EFHC2, TEAD4, SELENOW, QPRT, GRB7, SNCAIP, GUCY1A1, CHKB, ECI2,
HTRA1, SLC3A1, BIRC5, LOXL2, LY6E, EFNB2, FABP7, EGLN3, SLC34A2, ZIC1, RGS4, PDE4A, NETO2, AUTS2, SLC47A1, LAPTM5, GUCY1B1, SNRPB, RHOB, SLC15A2, CYB5A, SAMSN1, KAZN, PTK7, DDAH1,
AQP4, CCDC85B, KIF20A, GPC4, PENK, DCUN1D4, C1orf115, LSM2, JCHAIN, SEMA4C, DEGS1, ZBTB18, SERPINB6, ZW10, SYT1, IGFBP4, GFAP, NPY, MOXD1, MFAP2, LDB2, PLCB1, DLGAP5, CDC42EP3, FOXM1,
P4HA1, MCM6, POLE3, NSL1, AGTR1, NR2F1, ALOX5AP, AP2M1, CEP70, FHOD1, MANSC1, NEK2, SLN, DCTPP1, HAX1, SLC5A6, ADISSP, GPR65, THY1, SOX17, NME5, SERPINH1, ACTA1, GINS2, NSF,
IGFBP2, TIPRL, GPX1, CHST1, RTN1, LRRC17, TIMM17A, DNAAF11, TK1, SPRY4, SCGB1D2, SEZ6L2, ADSL, FAM107A, FCER1A, PTPRO, RAB40B, EIF5A, PDZK1, GPR183, TNNC2, CYP2B6, PRODH, BCHE, DNAJC7,
DUSP3, PECR, EREG, KCNS3, TGM2, FEZ1, ACLY, EIF4E, ACSM3, DEPTOR, CRABP1, MRPS2, NANOG, FCN3, POP4, ENO1, CYCS, MMP11, PARVB, ENG, HOXD1, LDOC1, TCF21, RAPSN, CFAP45,
CTSK, SALL2, UBR7, GINS1, DOK5, ADORA2B, KMO, GALNT14, WFS1, BPHL, MRPS12, COMMD8, AXL, RAMP1, GALNT1, ELOVL5, LRIG1, XYLT1, ACTN2, GPR88, AMACR, ENO2, APOC2, COLEC12, GMPR

Decreased expression (249):
SPINK1, KRT14, COL15A1, DMTF1, SERPINB5, AKR1B10, CSTA, CXCL13, MAFB, S100P, PERP, KYNU, PI3, SPRR1B, GCH1, SPRR2B, ALDH1A1, KRT15, AKR1C2, MMP12, G0S2, GOLGA8A, CCL19, MXRA5, SELENOP,
IFI27, GAPDH, SCPEP1, LAMB3, ITGA6, SPRR1A, DSP, MTUS1, HACD3, AIM2, SRPX, TFF1, AKR1C1, XK, TENT5A, DSG3, TRIM29, CXCL9, IL1RN, PPL, HSPA1A, PTGER4, KRT17, POU2AF1, CD55,
ITIH5, CDKN1A, DHRS2, CA2, RFX5, PSCA, CPE, ANXA3, SLC19A2, SFRP1, CFD, NEAT1, ZMIZ1, S100A11, ANKRD10, SLC31A2, KRT6A, LUM, MATN2, MBD2, LGALS4, LYZ, SLC38A1, TRIM22, NBPF10,
LEF1, CHPT1, RNF128, SAT1, TMEM176B, ZNF91, CREB3L2, KCTD12, CYP27B1, CAV2, DIO1, ZNF185, KRT6B, H2BC5, CAB39, H2AC6, S100A10, SORL1, C1S, MAGEA3, PCDH9, CXCL10, CCL20, MXI1, MARCKS,
SLC6A14, KLF5, XPO7, S100A4, TG, KRT16, LGALS3BP, GATA6, SEMA3C, NDRG1, POSTN, SLC39A14, RASA4, NR3C1, CYP26B1, SPRR3, FOXO1, SERPINB2, SLC35D1, OPN3, MAP1LC3B, DSC2, PRSS3, ADGRG1, LGALS3,
VAMP1, IRS1, GPR87, ADAMDEC1, SAMD9, TNFRSF10B, CSTB, MFAP5, CEACAM5, PDCD4, SNX1, KRT5, C3orf52, S100A8, CRYBG3, IL32, CDH1, NFE2L2, NT5C2, IGFBP5, CPVL, GPX2, TP63, COL14A1, MAN2A1,
CRYBG1, HDGFL3, SERPINB3, VNN1, S100A9, VPS4B, USP9X, MFSD1, NOTCH2, FZD6, ZKSCAN1, CXCL8, TAP1, CST3, CLDN1, LAMA3, ELF1, EPB41L4B, CLIC3, PDGFRL, AKR1C3, PPIF, TMEM135, MDM2, LSM5,
PDE8B, FABP4, PTHLH, PTGER3, FGB, KDSR, UGDH, OFD1, ASPH, TNFRSF21, ARFGEF2, GM2A, BTG1, GPNMB, BMP2, TNFAIP3, SEC62, MZT2A, SERPINB4, FERMT1, ADAM10, IL1R2, NUPR1, LRRFIP1, CES1,
SYNE3, TNFAIP8, RHCG, CLTB, GSAP, LIPG, GBP2, CHD9, CALCA, FCGBP, PSEN1, AGR2, LIG4, CCL21, GSTM3, FUCA1, TMBIM1, IFI16, THPO, WASHC4, KCNK1, F5, TSHR, RSRP1, MBOAT2,
INSR, ARL14, RARRES2, GDPD3, NKTR, TMPRSS11E, UBA6, SLC7A1, TAX1BP1, MARCHF5, LAMC2, VCL, GFPT1, KDM6A, ADRA2A, SPTBN1, DMXL2, CXCL2, S100A7, HLA-DRA, JAG1, EGFL6, SERPINB7, AREG

Gene set: EPHB1
EPH receptor B1. Ephrin receptors and their ligands, the ephrins, mediate numerous developmental processes, particularly in the nervous system. Based on their structures and sequence relationships, ephrins are divided into the ephrin-A (EFNA) class, which are anchored to the membrane by a glycosylphosphatidylinositol linkage, and the ephrin-B (EFNB) class, which are transmembrane proteins. The Eph family of receptors are divided into 2 groups based on the similarity of their extracellular domain sequences and their affinities for binding ephrin-A and ephrin-B ligands. Ephrin receptors make up the largest subgroup of the receptor tyrosine kinase (RTK) family. The protein encoded by this gene is a receptor for ephrin-B family members. [provided by RefSeq, Jul 2008] (NCBI Entrez Gene Database, 2047)
Link: https://ncbi.nlm.nih.gov/gene/2047
